Organism: Homo sapiens
Source: BioGRID ORCS
Library: Human CRISPR Library v.1.1 (CRISPRn, knockout, Cas9)
Format: Pool, negative selection
Genes scored: 17995
Analysis: BAGEL
Hit criterion: Score.1 (Bayes Factor) > 0.0
Study: Behan FM (2019), PMID 30971826

Hits (536):
THOC2 CDK1 RPA3 PRPF19 H2BC3 RPL6 RPS7 BCL2L2-PABPN1 BANF1 SF3B6 RPS8 RPS15 PCNA SF3B5 PSMA3 LSM7 SNRPF PHF5A DYNC1I2 SMU1 XAB2 POLR2A RPL37A PLK1 RPL15
LSM3 EIF4A3 POLR2F SNRPD1 SNRPA1 RPL22 PSMC2 SNRPD3 PRPF38A USP17L5 UBL5 SNRPG SNRPE RPL34 RGPD6 RAN PSMA6 PRAMEF6 PPP2CA POLR2B FAM86B1 CDC27 SRSF3 UBE2I EIF3B
PSMB3 EIF1AX RPL18A EFTUD2 SF3B3 CKAP5 PGAM4 RHOQ TBC1D3F RPS28 ABCE1 SF3A3 CDC7 RPS21 POLD1 RPL13 HNRNPK PUF60 SRP54 TUBB CTDP1 KIF18A UBA52 RACK1 ANKLE2
GTF2E2 RPS19 SLC7A5 RPL3 POLR1F DBF4 CRNKL1 MFAP1 EEF2 NUTF2 RPLP1 WDR33 ANAPC10 KRTAP9-6 RPS14 RPL11 NIFK ATP6V0C LSM5 AMY1B RPL23 PRPF31 DHDDS RRM1 WEE1
ARIH1 COPB2 H2AC14 VCP NUP133 GGTLC2 RPS4X KIF23 CSE1L SNRPB ANAPC1 RPS27A LSM2 PSMA7 RPL27A KRTAP9-4 PAFAH1B1 SART3 PSMB2 CDC23 MYC PSMB4 PSMA2 MAT2A WDR43
SEC61A1 CDC20 PKMYT1 NCBP1 YBX1 IGBP1 RPS12 RPL36A PSMD3 RPL31 RPS15A ORC6 NPIPA5 RPL32 MCM7 USP39 PSMC4 CLP1 KRTAP5-10 PPWD1 RBX1 RPL5 CDC16 RPS11 POLR2G
RPS23 POLR2C PSMA1 RPL17 PSMC3 PHB2 EEF1A1 LSM4 MAK16 CDT1 COPB1 NUS1 RPS3 CHEK1 ECD PSMB6 PRELID3B RPS18 RPS5 RPL36 PSMD11 PRAMEF5 KRT86 MED6 KRAS
FBXO5 IPO13 SARS1 GABPA TRPM7 MAD2L1 RPL8 POLR2D HNRNPL GPX4 SPC24 RUVBL2 RPS20 POLR2H 729574 SNRPD2 TXNL4A KAT8 CPSF3 GINS1 RHEB RGPD2 TUBA1B H2BC9 DARS1
MRPS21 MED11 CHMP2A LDHA DHX37 COPS5 PSMB1 NARS1 PSMC6 RBBP6 MED14 PPP1CB ANAPC2 RPL7 CCNK ISCU H2BC7 PSMB7 INTS9 PCBP1 EIF3I PRELID1 TUT1 CCNA2 RRM2
RPA2 ALG1L1P CARS1 DTL SLC4A7 U2AF2 NAA50 HSPE1 COPE EIF4E RPL12 CRIPTO CIAO3 PSMA5 GTPBP4 EIF2B4 RACGAP1 RUVBL1 DHFR2 RPA1 HINFP CENPE UBB RPL19 DHX15
LIMS4 ERH RPL26 RCC1 RNF4 AQR NUP155 DONSON POLR2K SACM1L MED4 GOLGA6A ELL POLR2E KIF11 PLGLB2 TICRR PPP1R2 CCT6A DDX18 GTF2B U2AF1 CDC42 RBMX RSL24D1
COPZ1 BUD31 IFNA1 PSMD6 LCE1E TERF1 SGO1 VCY TMEM183A PHB1 POLR2L COPA PSMD12 SF1 DDX54 NUP88 PPIA SON RPL7A CDK9 NEDD8 RPS9 FOSL1 WDR74 MDN1
SNW1 ATP6V1A SUPT16H VCX2 RFWD3 PRIM1 RPS24 USP5 SEC13 NUDT21 YARS1 CTCF TRAPPC2 AKIRIN2 TTC27 MYH9 PHAX GNL3 PRPF4 NUP50 SUPT6H PPP1R12A POLE2 MCM3AP METTL16
RPS16 POLR2I RPL7L1 POLD3 CDC5L KANSL2 MED28 LAS1L RPF2 UBTF MUC20 RRAGC TOP2A ATP6V1B2 RABL2A ANAPC4 PTPN23 NCBP2 IL9R POLR3A MED31 DBR1 PLRG1 WDR70 RPL30
BCL2L1 ATP6V0D1 SLU7 YKT6 SPDL1 BRF2 RPL10A FECH UBE2D3 EIF3F PSG2 NRF1 TSG101 ELOB PGD RPL4 ZNG1A DUT FAU ALDOA LCE5A ADSS2 POLR3B COPS6 NUF2
ISY1-RAB43 YJU2 CCT7 RPS6 EIF3D KRTAP10-4 IFITM3 USP10 MCM2 HEATR1 RANGAP1 RPL14 METTL15 NXT1 PRPF8 UBA1 RBBP4 DEXI NOP58 HCFC1 RPL13A MED22 POLA2 TUBA1C ZNHIT2
KRTAP5-6 NUP214 UPF1 WBP11 AMD1 LARS1 DSTN RBM17 PRPF40A DDX56 MED30 SNRNP200 DDX10 RFC4 CWC22 ADH5 BIRC5 EIF2B5 PRPF3 NAPA TPX2 KRTAP5-1 SF3A2 SNU13 KRT33A
RRP9 CCT2 ICE1 INTS11 SSX3 ATP6V1G1 MEPCE GPN1 HMGCR CCT8 SPC25 LIMS3 RPL18 CENPK KIN AURKB LTO1 NRBP1 SRRT SF3B2 TCP1 TRAPPC8 KRR1 NPLOC4 GARS1
LUC7L3 SDE2 H2BC4 WDR82 DSCR4 LONP1 ANXA8L1 HDAC3 CXXC1 SMC6 RSL1D1 RAMAC ANAPC5 CENPM WBP1 TARS1 MTBP SF3A1 GINS2 MCM6 RBMXL1 DDX47 SEC61G SNRNP27 RBM14
RPSA SLC25A38 CDC26 MAGOH TRIM49D1 LIAS H3C14 CENPW RTF2 GMNN ACTL6A RPS13 GPKOW MRPL10 VDAC3 FCF1 SS18L2 NPAT COPS2 UTP20 URI1 NSL1 TBL3 CRCT1 AHCTF1
H2AJ SRSF2 EXOSC9 H2AZ1 NXF1 TLK2 RPL26L1 NUP160 TFIP11 VPS25 NOP56 KRTAP19-3 RTEL1 RNGTT MED20 USPL1 NDUFB3 VOPP1 SOD1 SAP30BP CDC123 PPAN RPS2 EEF1B2 MARS1
POM121C PAM16 SDHC SMNDC1 MED27 THOC3 CCDC144NL PABPN1 ACTR10 PSMA4 POTEJ

Screen: Cell-essential genes in MCAS
Genes with a Scaled Bayesian Factor (BF) greater than 0 were identified as fitness genes (hits) for this cell line in this CRISPR screen. The modified BAGEL analysis computed gene-level BFs by the sgRNAs by averaging them instead of summing them. A 5% FDR threshold was used.
Cells: MCAS (Ovarian Cancer Cell Line)
Setup: Timecourse, 14 Days
Phenotype: cell proliferation
